CRCGN015_MCF10A.WT.HP_24H:B17
Homo sapiens, Harmonizome dataset Carcinogenome Chemical Perturbation Carcinogenicity Signatures

beta-naphthoflavone 33.33 um perturbation at 24 h in MCF10A.WT.HP (Carcinogenome)

Set type: small molecule perturbation
Association: gene-small molecule perturbation associations by differential expression of gene following small molecule perturbation
Measurement: gene expression by L1000 assay

Increased expression (12):
- CXCL2 (C-X-C motif chemokine ligand 2)
- PPARG (peroxisome proliferator activated receptor gamma)
- GATA2 (GATA binding protein 2)
- ST3GAL5 (ST3 beta-galactoside alpha-2,3-sialyltransferase 5)
- GNA15 (G protein subunit alpha 15)
- TIPARP (TCDD inducible poly(ADP-ribose) polymerase)
- CXCL3 (C-X-C motif chemokine ligand 3)
- ADAT1 (adenosine deaminase tRNA specific 1)
- HBA1 (hemoglobin subunit alpha 1)
- MOK (MOK protein kinase)
- NOSIP (nitric oxide synthase interacting protein)
- PIEZO1 (piezo type mechanosensitive ion channel component 1 (Er blood group))

Decreased expression (25):
PCNA, VAT1, POLR2I, PPP2R5E, RALGDS, CDS2, PANK2, TMEM230, REEP5, ATRN, STXBP2, CDKN1B, GABARAPL1, CYP4F3, MCM6, SORBS3, MAVS, CHORDC1, IDH3B, DYNLL1, EXOSC4, RPA3, AKR1A1, KIZ, CENPU
